Organism: Homo sapiens
Source: Harmonizome dataset CM4AI KOLF21J CRISPRi Gene Perturbation Atlas
Set type: gene perturbation
Association: gene-gene perturbation associations by differential expression of gene A following perturbation of gene B
Measurement: gene expression by RNA-seq

Increased expression (298):
TCF21, SLC7A9, UPB1, ARGFX, HMGCS2, ALOX15B, GABRR3, AIFM3, GREM1, MSC, GH1, SLC22A25, FADS6, CYP26C1, COLEC10, MS4A4E, DUSP26, TNFRSF19, GAL3ST2, GAPDHS, CCL25, PNLIPRP1, ZC2HC1B, SPDEF, EMCN,
CFAP119, CCNP, GGTA1, EMP1, LRRC61, SCG2, GPR55, MISP, KIF2B, SERPINA11, CELA1, S100A5, CRYGB, HAPLN2, PLEKHG7, PDE6C, MYO7B, CLEC12A, ATOH1, SLC6A3, USP26, PDZD9, BHMT2, B3GNT4, CD19,
SCGB3A1, DPPA3, C1orf146, MTTP, PAX4, OLIG3, GUCY2F, MFAP4, NUGGC, GFI1, C11orf87, OR1L8, GJB5, VSTM2B, MUC1, OR2A42, OR1A1, TM4SF5, HES3, SLC28A2, LCN15, UMOD, OR10A6, CXCL2, LITAFD,
ALDOB, PLG, CD300LF, CXCL13, SPI1, FRG2C, FMOD, SLC2A2, C1QTNF9B, ABCC11, OR1C1, GATA2, SLC7A13, EIF2S3B, REELD1, H4C12, LY6L, PEAK3, TMEM225B, H1-8, H2BC3, JAML, BNIP5, MINAR1, GK3,
FAM237B, TMEM276-ZFTRAF1, OR7D4, ANXA10, TNFRSF18, CLDN5, PCDHB13, PCDHA6, SLC22A10, SLC22A14, P2RY8, WEE2, PDILT, SRL, GJA5, CXCL16, SIM2, OR7D2, RNF183, PXDC1, WNT9B, NPIPB8, CAPN8, C7, C9,
C7orf57, CREB3L3, ZNF257, C1QL4, HLX, RTN4RL1, ITGA10, MC5R, KIF4B, PDCD1, CTXN3, TSPAN32, SAMD7, SCGB1A1, ZMYND15, DES, LIMS3, NUTM2A, GPR61, TMEM86B, APOL6, ZNF738, ZNF534, CHRM1, VTCN1,
VAV1, FUT6, EPX, OR9Q1, MRPS22, MDGA1, LMOD3, DRD5, ETNPPL, DEFB107B, CTAGE9, RANBP3L, APOC4, DUOX2, PAGE4, F2RL3, TCP11X2, COX7B2, CLEC7A, FBXO39, SIAH3, PCDHGB2, PPP1R14D, CHI3L2, TMEM132D,
AKR1B15, VWA7, GP2, NIPAL4, TRAM1L1, FGF7, RAMP3, GAD2, PCDHGA12, WNT4, LMX1A, IL32, GPRC6A, IGIP, C22orf31, MS4A12, ZNF831, RHOJ, GATAD1, EIF4E1B, RNF39, LEP, DDX53, MAGT1, PADI1,
LGALS12, SLC34A3, GPNMB, CLCNKA, OR52N4, MSLN, TAS2R13, SYTL4, VWC2L, OR2H2, PRTN3, TRIM7, NLRP5, HMX3, SDSL, LYPD8, SLX1B, JCHAIN, ITGAM, ALK, KLK13, FAM178B, SFN, FBXO24, HAS1,
BRF2, SPART, TIPRL, P2RY1, KIAA1549, TONSL, PARP1, GRIK2, PIK3CB, CD226, USH1G, HENMT1, PLPPR3, AURKAIP1, BIRC5, WDR35, H4C3, PRDM10, SMAD1, SCYL2, RELL2, ADAM32, RASGEF1C, NHLRC2, TGM1,
GMFG, CD1D, PLEKHA7, POLR2F, CACNA1B, NTRK3, POU2F2, BEX1, SDC3, PVR, PIM2, TPX2, CGRRF1, RALY, GSPT2, FUT2, INAVA, MMP17, ZNF23, MKRN1, ZNF75A, MRPL34, SPCS3, PEX16, MRPL36,
NDUFS3, LSM10, IL4I1, ADAM7, MAN1B1, PTGER3, RHCE, TFPI, CPT1B, RDH16, ADAMTS9, SPTBN4, SPCS2, IMPA1, EIF2B4, PCBP1, FKBP8, EBLN2, STYXL1, CCDC85B, DSTN, STRBP, EFNA4

Decreased expression (133):
HLA-DRA, MYRF, MYL3, PNCK, PSTPIP2, TFAP2E, SLC46A1, ZNF174, CMPK2, AKAP14, FOXP2, TTLL10, KCNJ4, CDC40, CHRNG, FAM86B2, CBFA2T2, LAMP5, ST8SIA4, KYNU, TMEM79, RASD1, FGFR1, CXCL1, RGPD5,
NDUFAF4, TSLP, SLC5A8, PIGN, ZFP3, CD70, CALR3, MESP1, PIRT, SCN1B, DUSP1, CACHD1, PCDHGA9, OR2A12, BCLAF3, CES2, OAZ3, GFRA3, CD248, ZNG1B, SLC35D3, DIAPH3, SPDYE21, SLC16A4, ATAD1,
LAT2, JAG2, AGFG1, ZNF320, CABYR, RUMY3, C5, SNX21, MUC16, COG2, APELA, OLFML3, VPS45, HMGA2, CBX4, B9D2, NCOA1, TMEM144, ZNF664-RFLNA, MANBA, WAS, CC2D2B, SLC39A8, KCTD8, PCF11,
TCTN2, FNDC3A, EFNA2, ZDHHC22, SMAD7, SHISA7, SLC4A9, SCX, KCNIP2, TMEM221, COG6, SLC25A10, NPIPB11, SNCB, CKAP2L, ADAM10, GLOD4, ZNF287, COL17A1, QRFPR, HSPA13, SKI, EHMT1, CTDSPL, PARN,
ZNF658, ISM1, PSME2, MTMR7, MAU2, ZNF704, ZRSR2, SNX9, KHSRP, DMXL2, ORAI2, BNC2, GPM6B, KALRN, NUDT16L1, CPVL, CCDC88B, CCDC6, TRAPPC4, SLC25A27, DNAL1, SCYL1, RERE, LMTK1, E2F3,
TMEM164, ZNF688, RWDD2B, SPHK2, IFI27L2, SLC1A6, AURKB, TMOD2

Gene list: CSGALNACT2
chondroitin sulfate N-acetylgalactosaminyltransferase 2. This gene encodes a member of the chondroitin N-acetylgalactosaminyltransferase family. The encoded protein is involved in elongation during chondroitin sulfate synthesis. A related pseudogene has been identified on chromosome X. [provided by RefSeq, Dec 2012] (NCBI Entrez Gene Database, 55454)
